LJP005 SKBR3 24H-CGP-60474-3.33
Homo sapiens, Enrichr library LINCS L1000 Chem Pert

Set type: genes differentially expressed after treatment with a drug or compound
Resource: https://clue.io/

Up-regulated or higher (102):
MATN2 BPHL SERPINB1 CBR3 SCRG1 STK26 TRA2A CAP2 GATM ALDH1A3 MT1M PDZK1IP1 MPO CA12 ID4 RBP4 DSP EMP3 CLC NPRL2 KLF9 PLOD2 IQCK MAP4K4 ELANE
ERBB4 HEXIM1 ENC1 CKB VWA5A SLC35A3 COL3A1 ABCA1 ORM1 SRSF7 FCER1G PDLIM5 TRBC1 TLE2 MICB NQO2 ANXA1 ZSCAN31 ADD3 TGFA CLIC3 GSTM2 HAS1 FAM107A TXNDC9
STC1 FOS HMGN4 H4C3 MT1E ATG12 ZIC1 MFAP5 ASAP2 IL2RG CAPG IFITM2 STXBP2 MXI1 GOLGA8H CST7 IGFBP7 MS4A3 SMARCA1 RPL31 LTBP1 RARRES1 PLBD1 UBR2 MXRA7
MT1F CTSG TYROBP F2RL1 FHL1 BPGM SLC25A14 ADGRE5 DUSP2 FNDC3B USP1 CFD IFITM1 SLC26A2 GPX1 SORBS2 NFAT5 ALDH5A1 ZNF91 SRC MFAP3L TF GBE1 ITM2A ECHDC2
IFI27 EGR1

Down-regulated or lower (114):
ALCAM, ALDH1A1, APEX1, ASNS, ATP1B1, B4GALT5, BASP1, BCAM, BCL6, BTBD3, CANT1, CASC3, CCT3, CDC20, CDC25B, CDC42EP3, CEACAM5, CEACAM6, CEBPB, CHGB, CLTA, CSRP1, CSTF1, CX3CR1, DDX3X,
DHCR24, DLK1, DNAJC12, DPYSL2, EDNRB, EIF2S2, ETS2, EXT1, FGFR2, FOXJ3, G3BP1, GCH1, HMG20B, HSPA1A, HSPA8, HSPB1, HSPD1, HSPH1, IGL, INHBB, IVNS1ABP, JCHAIN, JPT2, KLK11, KPNA2,
KRT14, KRT7, LPCAT1, MAGEA3, MAGEA6, MAGED2, MFHAS1, MRPS30, MSL1, MSMB, MUC5B, MYH10, NEFL, NFKBIA, NMU, NPEPL1, NPY, NPY1R, NUP62, OPN3, P3H2, PACSIN2, PBX1, PDCD6, PLEKHM1,
PRSS2, PRUNE2, PSAP, PSMD3, PSMG1, RAE1, RBM47, RET, RPS11, SCAND1, SCD, SDHC, SEPTIN9, SFTPA2, SFTPB, SHC1, SLC16A3, SLC2A1, SLC7A1, SMCO4, SOX2, SPINK1, SPINT2, SPP1, STIP1,
TAF15, TARS1, TENT4A, TFF3, TIMM9, TOP2A, TSPAN8, TXLNA, TXNRD1, VAPB, VCAM1, WIPF2, XBP1, YWHAE
